Gene list: BRD-K92571446_WZ-3105_MCF7_24_h_1.11_um
Species: Homo sapiens
Database: Harmonizome dataset LINCS L1000 CMAP Signatures of Differentially Expressed Genes for Small Molecules
Set type: small molecule perturbation
Association: gene-small molecule associations by differential expression of gene following small molecule perturbation
Measurement: gene expression by L1000 assay

Increased expression (112):
JAG1, COL1A2, SERPINI1, HLA-F, DHRS3, CCL5, EPAS1, PSMB8, FOS, MOXD1, MSN, GUK1, SLC6A8, ADI1, CSRP2, CXADR, COL3A1, TXNIP, SPRY4, CCN1, R3HDM4, IFITM1, PLS3, HLA-DQA1, CD9,
TBC1D9B, H1-2, BSG, S100A2, ALDH5A1, PSMB9, RGS5, PTCH1, TMEM204, TGFA, 1060P11.3, RABGAP1L, RGL1, SCPEP1, TNFAIP3, GSN, MAOA, RAMP1, A2M, CTSZ, EIF5A, CD46, ASPN, IER3, HDAC9,
ATP6V0E2, MMP9, LEF1, SPARC, TPD52, FOLH1, ALDH1A3, GPX1, ECM1, STEAP1, HLA-DMA, IGFBP3, SSR4, LDHB, CXCL8, H2AZ2, CD74, TMEM45A, PLVAP, LAMP3, GADD45A, TRIB2, HLA-C, FABP5, NPTX2,
PRAME, MXRA7, NREP, FHL1, PRKAR2B, HLA-DRA, VIM, DUSP1, NT5E, NPDC1, CALD1, GUSBP3, HLA-DPA1, RGS1, BMP2, IFI6, SAT1, KRT5, GAA, ID1, IL7R, IL1RN, SERPINF1, RNASET2, HLA-B,
HNRNPL, MMP12, RIOK3, PSPH, LYN, ADD3, CCN2, CCL20, IGFBP7, PECAM1, FLT1, SDC2

Decreased expression (59):
- ATP1B1 (ATPase Na+/K+ transporting subunit beta 1)
- BASP1 (brain abundant membrane attached signal protein 1)
- CALML5 (calmodulin like 5)
- CCNA2 (cyclin A2)
- CDC123 (cell division cycle 123)
- CSTF1 (cleavage stimulation factor subunit 1)
- CXCL12 (C-X-C motif chemokine ligand 12)
- CYP1B1 (cytochrome P450 family 1 subfamily B member 1)
- DKK1 (dickkopf Wnt signaling pathway inhibitor 1)
- DLK1 (delta like non-canonical Notch ligand 1)
- DNAJB1 (DnaJ heat shock protein family (Hsp40) member B1)
- EGR3 (early growth response 3)
- FOXO3 (forkhead box O3)
- GATA3 (GATA binding protein 3)
- GDI2 (GDP dissociation inhibitor 2)
- GREB1 (growth regulating estrogen receptor binding 1)
- GRWD1 (glutamate rich WD repeat containing 1)
- GYG1 (glycogenin 1)
- H2AX (H2A.X variant histone)
- HSPA8 (heat shock protein family A (Hsp70) member 8)
- HSPH1 (heat shock protein family H (Hsp110) member 1)
- IGF1R (insulin like growth factor 1 receptor)
- IMPA2 (inositol monophosphatase 2)
- INPP4B (inositol polyphosphate-4-phosphatase type II B)
- JADE2 (jade family PHD finger 2)
- KRT7 (keratin 7)
- MAPK6 (mitogen-activated protein kinase 6)
- MELK (maternal embryonic leucine zipper kinase)
- MLPH (melanophilin)
- MYBPC1 (myosin binding protein C1)
- NET1 (neuroepithelial cell transforming 1)
- NOL11 (nucleolar protein 11)
- NOTCH2 (notch receptor 2)
- NPY1R (neuropeptide Y receptor Y1)
- NR2F2 (nuclear receptor subfamily 2 group F member 2)
- NRIP1 (nuclear receptor interacting protein 1)
- NUP62 (nucleoporin 62)
- OPN3 (opsin 3)
- PCNA (proliferating cell nuclear antigen)
- PEG10 (paternally expressed 10)
- S100P (S100 calcium binding protein P)
- SLC2A10 (solute carrier family 2 member 10)
- SUV39H1 (SUV39H1 histone lysine methyltransferase)
- TBL1X (transducin beta like 1 X-linked)
- TCN1 (transcobalamin 1)
- TFAP2C (transcription factor AP-2 gamma)
- TFF1 (trefoil factor 1)
- TIMM9 (translocase of inner mitochondrial membrane 9)
- TLR4 (toll like receptor 4)
- TMEM176B (transmembrane protein 176B)
- TNFRSF10B (TNF receptor superfamily member 10b)
- TNNT1 (troponin T1, slow skeletal type)
- TNS3 (tensin 3)
- TPBG (trophoblast glycoprotein)
- TPD52L1 (TPD52 like 1)
- TSC22D2 (TSC22 domain family member 2)
- TSPYL5 (TSPY like 5)
- UGDH (UDP-glucose 6-dehydrogenase)
- XBP1 (X-box binding protein 1)
